# Sobetirome

Organism: Homo sapiens
Source: Enrichr library LINCS L1000 Chem Pert Consensus Sigs
Set type: genes differentially expressed after treatment with a drug or compound
Resource: https://maayanlab.cloud/sigcom-lincs/#/Download

Up-regulated or higher (243):
CSRP2, MUC16, RCBTB2, SLC7A11, NRN1, HEATR1, RBP1, MRPL39, CD99, PGAM1, FABP7, RNF38, NPIPB3, FBXO11, HSPA8, ADGRG2, PLCG1, CLIC5, ITGA6, LRIG1, TRIM36, PTCH1, MXRA5, OSTF1, ADORA3,
DCAF10, HP, TIMP3, PTBP3, B3GNT2, VSNL1, CORO2A, PLVAP, ARG2, COG7, ADORA2B, NELL2, S100A9, CASP10, ID1, ATP1A1, SORL1, DIAPH1, DNAJB2, NUTF2, PTPRZ1, SC5D, SLC19A1, RPN2, SNX11,
DPYSL3, CPVL, MAFB, TGFBR2, PRPF4, TRAPPC4, AOC1, TIMM8B, TCF7, C3, OPHN1, NKX3-1, SLC25A37, IQGAP2, DDX21, EGR2, IFI27, VDAC2, TCTN3, HAT1, ZW10, TYRP1, NMB, COL6A1, ASS1,
GNAS, ID3, CSPG5, SERPINH1, UBE2G2, LPAR2, PDIA6, GINS2, ADO, SLC15A2, MRPS16, BCAT1, KIF5C, GALNT6, IRF1, DNAJA1, RIPK4, MX2, F2RL1, PFKL, NFS1, ARMCX6, TNFSF10, TMPRSS4, NMI,
SLCO1B3, NUP155, ZNF200, NVL, CDKN2A, EPB41L4B, MS4A6A, TMEM131L, STEAP1, COQ8A, DHFR, KRT6A, HEG1, NQO1, SPRY4, CYC1, CNOT4, NREP, PMP2, KLK6, RCAN1, S100A8, FCGBP, SCG2, IGSF1,
FEZ1, ACP6, SORD, DKK2, AQP3, MPZL2, FERMT1, NCAPG2, MTUS1, APLNR, LBH, IDH1, EGLN3, SLC16A1, NUCKS1, PLA2G2A, CARMIL1, FABP5, SLC12A2, CFI, ENOPH1, FZD4, CCT5, STUB1, EI24,
PODXL, OBSL1, TIPIN, CA2, OAS2, ITPKB, KRT81, RELB, MAB21L2, TIAM1, SUMO3, MYO1B, KLK10, DAAM1, MSLN, GOT2, LRP4, EFNB2, SLCO2B1, IL1RAP, DNM1L, GPM6B, RPIA, CTSV, KYNU,
CD320, MELK, DHCR7, PSMA7, SELENOP, NCAPD3, TSPAN8, ABLIM1, SPRY1, SKP2, TMEM106C, CXADR, CLEC11A, TTC3, CHI3L1, SIRT3, ERGIC3, TMF1, HMGCS1, AHSG, ZBTB5, CEMIP, DOK5, TRIB2, ABHD6,
BANK1, RFC5, VAT1, THY1, AKR1B10, CASP2, CADM1, PAK1, ENDOD1, WT1, PI3, RTP4, LIPG, PTTG1IP, RGL1, TRIM68, PRDX2, A2M, ZNF557, TREM1, PUF60, C7, ATF3, FABP1, STT3A,
ADH5, EIF2S2, CASP1, ADAT1, XRCC5, NRCAM, CROT, PECR, CD93, GAP43, MDK, TSPAN7, FAM111A, TUBB, CHI3L2, GRHPR, MARCKSL1, SLC39A14

Down-regulated or lower (248):
S100A6, WSB1, CITED2, FBXL5, ZDHHC11, PLXNC1, DRAM1, SIX3, LUM, ALDH2, TPCN1, RAB2A, STK26, TACC2, EYA1, LSM5, TNNI2, PFKFB3, UCHL1, FXYD2, MEIS2, RND3, MAP3K8, PTGDS, KRT7,
TGM2, SH3BGRL, PTGS2, CDK17, TSPYL5, TPSB2, MTA1, FABP4, PMP22, ERBB4, SNAP25, AMIGO2, MYOM1, ANO3, ZNF185, RUBCN, ACP5, CRIM1, RIPOR2, RRAGD, SLC16A6, IRF8, PRKAR2B, POSTN, WIF1,
NRGN, IDS, VAV3, KLC1, IGHMBP2, STAG2, GNPTAB, GNA11, HPCA, RTL8C, MAP7, ARPP21, TPD52, PPP3CB, TFPI2, SMAD7, ADAM9, INA, ITGA2B, FKBP1B, PDE4DIP, E2F2, CEP350, FBLN1, CREBL2,
TAC1, DNALI1, TRAPPC8, LHFPL2, HOXC10, UGP2, SLC38A1, ACSL1, ABCC10, EML1, ZEB1, KLHL2, SPP1, TMEM134, CEP170, NADK, SPINT1, RGCC, MYOF, CRYM, MITF, KRT19, CHST2, SVIL, EIF2AK3,
DACH1, SYNE1, PTGER2, CHRDL1, SDC1, GNAL, TRAPPC3, GNG11, DCN, PKD2, INHBA, CHGA, FTH1, NUSAP1, COL16A1, DSE, PRKCZ, METRN, MDFIC, QPCT, PRKAR1A, GZMB, RTN2, TNNT1, CRISP3,
RBM34, CXCL13, AZGP1, HOPX, PPP1R3C, PDZK1IP1, EFHD1, PPP1R16B, PENK, DCK, SPINK1, ARL4A, CCND2, MYH11, EREG, HSPB8, CNN1, ABL1, PLA2G7, DES, WBP11, GLS, MYBL1, RBM3, HSPA2,
IL13RA2, TSPAN4, CD55, MICAL2, CDKN1A, PDGFRL, PON3, TOB1, CST6, CXCL2, EEF1A2, PCSK1N, PDIA3, ATP2B1, SEC14L1, AGL, ASPH, PPFIA1, MCUB, SCGB2A2, MTMR1, PDZRN3, PIP, MINK1, MAMLD1,
PNKP, CCNG2, CEACAM6, ULK2, TTC39A, AMDHD2, HERPUD1, DST, SNAP23, MTCL1, PRODH, TCF12, LDOC1, PEG10, DVL1, PRKACB, GAS6, CFD, TPSAB1, BICC1, GNAI1, MCTP1, FASN, TBX3, PON2,
MT1E, DDX3X, SEMA3C, FARP1, LMO3, RHOD, MSRB2, CSPP1, PLAAT3, NNAT, KRT23, FGF13, KIF5B, MGLL, RBP4, SFRP1, TPPP3, AREG, TMEM47, SORBS1, ENPP2, TSPAN13, PELI1, RRS1, RALYL,
NOTCH2, CCDC92, C2CD5, JCHAIN, CXCL9, RUFY3, PSIP1, PDE10A, APOD, TPBG, DUSP5, ITGB1BP1, PLCL2, PPP1R1A, EVA1B, VCAN, TCL1A, BRD4, TBC1D9, G6PD, DGKZ, MLPH, GPNMB
